Organism: Rattus norvegicus
Source: Enrichr library TG GATES 2020
Set type: genes differentially expressed in rat or human cells and tissues after a compound
Resource: https://toxico.nibiohn.go.jp/english/

Genes (110):
Acot2, Acot4, Adarb1, Adipor2, Akap1, Aldh18a1, Alg1, Atp2b2, B3gnt2, B4galt5, Bbs1, Bnip3, Bzw2, Ca3, Ccnd1, Cdc50b, Chn2, Cimap1b, COX20B, Crym, Cyp11a1, Cyp7a1, Dcaf6, Ddx28, Dpm1,
Dusp19, Edem1, Esm1, Ext1, Extl1, Fbxw8, Fcnb, Fitm2, Fmo3, Frmd4b, Fzd4, Gls, GM14744, Gnrh1, Gpcpd1, Gucy1b2, Hacl1, Hamp, Hmmr, Id2, Igf2bp3, Igfbp3, Impa2, Islr, L3hypdh,
Lamc2, Letm1, LOC100912031, LOC102550824, Lrp11, Ltn1, Marcks, Med13, Mia3, Mrpl40, Ndst1, Nedd9, Odf2l, Pcsk5, Pdcl1-ps1, Pde4dip, Plekha1, Pnn, Prkcd, Prnp, Ptprc, Ptprf, Rab30, Rapgef4, Rasgrp2,
Rbm15, Rhof, Ro60, RT1-CE1, Rt1-ec2, RT1-T24-4, Sash3, Sbk1, Sesn1, Sfi1, Sgk1, Sgsm3, Sirt3, Slc1a2, Snx11, Sorl1, St3gal1, Tab3, Tada2b, Tafa2, Tbl1x, Tceal1, Tcn2, Tmem131, Tom1l2,
Tor3a, Trib1, Trib3, Vps37b, Xpnpep3, Zc3h11a, Zfp496, Zfp593, Zmym4, Zscan12

Gene set: 6hr amiodarone
